DM-163
Homo sapiens, Enrichr library LINCS L1000 Chem Pert Consensus Sigs

Set type: genes differentially expressed after treatment with a drug or compound
Resource: https://maayanlab.cloud/sigcom-lincs/#/Download

Up-regulated or higher (248):
SLC39A8, PCLAF, CDKN3, NPY, TOR1A, NMU, ZIC1, MRPL40, TPSB2, PIP4K2A, MBOAT7, RNH1, AKR1C3, TDO2, NGRN, SDC2, GALNT7, MOXD1, POU4F1, KIF5B, SVIL, PTPA, EMX2, MANSC1, ST3GAL5,
YME1L1, ZNF32, LYRM4, POLR2E, TLE5, TADA3, GDI2, USP18, GBE1, PGAM1, G3BP1, DEXI, TSEN2, CTSH, FBN2, SNX11, VIM, GRIA2, CYBRD1, EXPH5, UQCR10, PILRB, RAB23, ABHD17A, DEK,
KRT7, GUCY1A1, NDUFA3, TEX2, MED13, NCAM1, PTRH2, PLCB1, NR2F1, SLIT2, ETNPPL, SYNGR2, ARHGAP29, RCAN2, FLRT3, WAC, MICALL1, SCARB2, SLC4A4, ATP6V0E2, FGF13, COMMD3, CDH6, DMXL2, FAP,
GJA1, SORL1, GREM1, PPP3CB, SFTPA2, AUTS2, NMI, SFTPB, ADGRL3, MINDY1, PBRM1, HNMT, PEA15, REV3L, BCHE, COMT, BTBD2, NEBL, CD9, APMAP, MAPK1, CALD1, CD96, SH3BGRL, GPNMB,
NUP85, CASP2, DLG1, OSBPL10, B2M, CCN1, RFC2, IFI6, ARL6IP5, SHC1, UBE3C, RPL36, S100A9, SMARCB1, SLC19A1, RNF43, SLC25A1, LMO3, TNFRSF11B, NFAT5, LYST, SPOCK1, SLC26A2, HIPK3, DIP2C,
SNU13, ATP6V1D, HMG20B, MARCKS, PRAME, GPER1, GPSM2, GATA2, TRIP6, HBB, SNTB1, TPD52L1, STAG3, MSRB2, FARP1, DDAH1, ACP6, FZD7, CD83, ARAP2, LGR5, PKM, BMI1, S100A8, BCL2A1,
IFIT1, LIMCH1, SCEL, GPM6A, CNN3, OPHN1, CYCS, PRMT1, ZNF652, POLR2K, PSD3, PON2, CST7, TMEM100, THBS1, CRBN, PRC1, IFRD2, ANXA3, PIK3R1, TIMM9, PLOD2, TMEM260, BASP1, PCP4,
NME4, TCEAL9, EFR3A, SPARCL1, HDGFL3, ANXA1, SRSF1, ZMAT3, PDP1, PNMA2, TNIK, MED15, PEG10, TSPAN12, PSMB8, MCOLN1, AP1S2, SMAGP, HPCAL1, SCD5, ARPP19, WSB2, CHMP4A, TMEM123, PECR,
TNC, HNRNPL, PFKL, CHN1, HDDC2, ADAMTS1, PTK7, NR1D2, FLOT1, ERBB2, SNAP25, HLA-B, CSRP2, ZMYND11, KRT18, DGKD, VPS28, POSTN, PREPL, KIF20A, PDGFC, NNT, CDK14, RUBCNL, KLHDC3,
CXADR, TPSAB1, CDCA4, RETREG1, SLC1A3, AMACR, RAB38, CDH18, DKK1, PPFIBP2, CEP350, DST, PAFAH1B3, TAGLN2, ZBTB38, FKBP1A, TCFL5, LYN, APOLD1, ATG7, ALDH3A2, MGP, GABRB1

Down-regulated or lower (244):
AACS, ACAD8, ADA2, ADGRG2, ADIPOQ, ADO, AFP, AKR1B10, ALB, ALDH2, ANG, AOC3, APOB, APOD, APOH, AQP1, ARC, ARG2, ATF3, ATP6V0B, AZGP1, BCOR, BLNK, BMP6, BPGM,
BRD4, BZW2, CA2, CALML3, CCL21, CCR2, CD38, CDKN1A, CEACAM5, CFD, CFH, CHAC1, CHI3L1, CLC, CLDN5, CLEC10A, CMAS, CNOT4, COL10A1, COMP, CRABP2, CRISPLD2, CRK, CSRP1, CTH,
CXCL12, CXCL8, CYBA, CYP1B1, CYTIP, DACT1, DCN, DCX, DDIT3, DDIT4, DEPP1, DHCR24, DLK1, DNAJC6, DPYSL2, DPYSL3, DSE, DUOX2, DUSP22, DUSP5, DUSP9, EEF1AKMT3, EIF4A1, EIF5A, ELF3,
F2RL1, FABP5, FBP1, FCER1A, FCGBP, FCHO1, FGA, FGB, FKBP11, FKBP1B, FRZB, G0S2, GABRP, GAL, GAS6, GCH1, GDF3, GLDC, GMPR, GPX2, GREB1, GSTA1, HAUS3, HEATR1, HK2,
HMOX1, HSD17B2, HSPA1A, IFI30, IGF2BP3, IKZF1, IL1R2, IL6R, INAVA, INHBB, INHBE, INSR, IRAK1, IRF4, ISYNA1, JAG1, JAM3, JCHAIN, JMJD6, KCTD5, KCTD9, KDM6A, KLF10, KLHL21, KLK6,
KRT14, KRT15, KRT5, LAMB3, LAP3, LBP, LGALS4, LHFPL2, LMCD1, LPIN1, LXN, MAFG, MAP1LC3B, MCAM, MEOX2, MIA, MICB, MINPP1, MOSPD1, MT1E, MT1F, MT1G, MT1H, MT1HL1, MT1M,
MT1X, MT2A, MTIF2, MUC5AC, NDN, NES, NFATC1, NID2, NPTX2, NPY1R, NR2F6, NSDHL, ORM1, PCOLCE2, PCSK5, PDGFRA, PDZK1IP1, PEG3, PELI1, PFKFB3, PIM2, PIP4K2C, PIR, PLAAT3, PLCXD1,
POU2AF1, PPP1R16B, PPP2R1B, PROM1, PSAT1, PSCA, PSME4, PXDN, RAB11FIP1, RAPGEF2, RBM47, RBP4, RBPJ, RCOR1, RNF44, RRAD, RTN2, RUNX3, S100P, SCGB2A1, SCNN1A, SCPEP1, SERPINB1, SERPINB5, SERPINB9,
SERPING1, SGK1, SHB, SIK1, SIRT3, SLC16A5, SLC30A1, SLC6A14, SLC7A7, SLCO4A1, SNAI2, SPINK1, SPSB1, SRPX, ST6GAL1, STC2, STK10, SYNM, TAL1, TAX1BP3, TERF1, TF, TFF1, TFF2, TFPI,
THBD, THOC2, TIGAR, TM4SF1, TPM2, TSPAN8, TUBA4A, VAMP1, VASH1, VCL, VTCN1, WIPI1, WNK1, YBX1, ZC3HAV1, ZFP36L2, ZNF165, ZNF586, ZNF589
